# PLCD4

Organism: Homo sapiens
Source: Harmonizome dataset CM4AI KOLF21J CRISPRi Gene Perturbation Atlas
Set type: gene perturbation
Association: gene-gene perturbation associations by differential expression of gene A following perturbation of gene B
Measurement: gene expression by RNA-seq

phospholipase C, delta 4. This gene encodes a member of the delta class of phospholipase C enzymes. Phospholipase C enzymes play a critical role in many cellular processes by hydrolyzing phosphatidylinositol 4,5-bisphosphate into two intracellular second messengers, inositol 1,4,5-trisphosphate and diacylglycerol. Expression of this gene may be a marker for cancer. [provided by RefSeq, Jan 2011] (NCBI Entrez Gene Database, 84812)

Increased expression (266):
NACAD, ASB9, SLC52A1, WDR83OS, EHD2, SPX, PRPH2, MLIP, OR6A2, CHST13, NR4A2, ZNF469, TMEM196, C1orf202, ZNF575, ACTR3C, IL15RA, PMP22, WDR93, PATL2, DNAH12, FXYD3, ENTPD7, LAPTM4B, SLC5A9,
TAF9, IRS2, AURKC, MRPL52, PRB2, KLHL31, OR10A2, KCNB2, DPEP1, HINT2, DPEP2, SULT4A1, MAP1LC3C, MAGEB2, CRLF2, NME5, NPNT, NR1I3, MAPKAP1, CALCA, SLC25A45, OR8D4, HES4, AKR1D1, CD48,
DDX43, ISM2, COL20A1, TRIM17, BBC3, ZC3H11A, IL11RA, CHADL, SPINK6, SLC6A4, ADAMTS5, FAM167B, MUC1, ZNF517, TAS2R31, ARHGDIG, SLC6A3, HES7, SLC22A11, MBLAC1, BTLA, P2RY2, TAS2R3, WEE2, MEGF9,
LOC107986837, PLAAT4, CCN3, BPNT2, ATP5IF1, IRAG2, MRTFB, OTOF, AK7, CLDN16, PIERCE2, PNLIPRP2, MGAM, MYL11, EOLA1, MARCHF10, EPCIP, DNAAF19, TBC1D3I, EXOC1L, STRIT1, APP-DT, SPMIP8, TMT1A, PVALEF,
TENT5D, CFAP206, SPACDR, LOC124901449, POM121L2, TAF9B, IL1R1, CYP2S1, PRR4, C6orf118, C1QTNF2, OAF, RUNX3, SH3TC2, IFRD2, PDE1A, MYH13, PLEKHA6, OOSP1, GPR83, GDF6, SLC2A7, ADRB1, PROC, ASB5,
XKR3, THBS1, ZNF446, VWA5A, IMPG2, GATA1, CSAG3, CNGA4, RPL11, DSG3, CELA2B, LCT, CST1, BTNL9, S100Z, HOGA1, ZMIZ1, KLF4, RNASE11, GOLGA6A, FEN1, TMED6, PEBP4, DKKL1, OR56A3,
GAB3, SERPIND1, ERMN, LRRC32, ZNF365, PCDHGB1, RPA4, EIF4E1B, PEG10, KCNK3, KCNK9, OGFRL1, ZSCAN1, TMEM139, SHISA4, LHX8, MRPS17, PPAN, C1orf105, INSL3, CITED1, MCCC1, OPTC, GBX1, LIF,
STRC, VMO1, DND1, GPR68, PRSS38, DNTT, CER1, ANKS4B, MRPL11, LRRC15, PTPN23, ZC3H12D, EPHA5, SCNN1D, C7orf33, B4GALNT1, CDH17, GOLGA8H, GYS2, PLK5, NUDT18, LGR6, STOML1, FAM216B, ATP1A4,
CC2D2B, SP5, ETV7, CHRNB2, TMEM39A, CR2, G6PD, GLRA3, SYCP3, SLC16A8, APEX2, NEU4, GRIA1, ARHGEF15, PTGFR, ADAMTSL2, PTGER2, C9orf152, LCN10, KIAA1755, SLC10A6, WNK4, ASAH2, IRX4, GPD1,
GPR78, TMEM45B, ADAM20, GH1, OXER1, EPX, IL23A, IFI16, CMPK2, FZD1, DNAH6, EMC8, SUMO3, ABHD12, LSM7, RPS17, CFAP36, ZNF706, SEMA6B, RNF19B, MDK, TPRA1, SLC26A6, TAX1BP1, KIAA0319L,
ZNF177, NFKBIB, TNFRSF10A, CCT6A, IL6ST, CMSS1, PIF1, SIVA1, FTCDNL1, ZNF106, ARHGEF35, CIAO3, TMEM123, RAVER1, AFAP1L2, SYNPO2L

Decreased expression (176):
GPR3, GRIK3, ADORA2B, MSH4, C8orf58, RPS6KL1, UQCRHL, ARRDC4, BAIAP2L2, PPP1R9B, ZSWIM1, ARHGEF6, NXNL2, ZNF57, ZNF502, PPP1R37, CHST1, KIF25, MRGPRF, AMPD2, GPRIN1, BBOF1, CFAP161, ABCB4, SLC35A3,
VPS37A, CHL1, CSMD3, ZNF557, RAI2, CBL, C7orf25, BCAR1, LURAP1L, COL7A1, ABCA4, FRRS1, TMEM177, DUSP10, TNK1, RGPD6, TNFAIP3, NDST1, PGAM2, RAB13, C11orf52, LTC4S, FBXO22, LINGO3, DOK7,
ACYP2, TRIM39, CNIH4, CWC27, SPIB, AHCYL2, TKFC, ERVW-1, SLC7A10, PIMREG, CRYZL2P-SEC16B, PCSK1N, BEST4, NTPCR, USH1C, KLF16, OR1F1, PTPRF, IRF4, IDH3A, CATSPERG, TAB2, S1PR3, IAPP, C12orf57,
AMY2B, LRRCC1, DLC1, AFG2A, HS6ST3, AP2A2, PCDHAC1, AOC2, KIF26A, TOMM40, KCNJ11, RABGGTA, ZNF66, MAPK8IP2, ABI1, LPXN, TUBA1A, PPIE, SAMHD1, CNGB3, DTWD1, SACK1F, CPXM1, TMEM181, TAF7,
CKMT1B, CD177, RASL11A, PCSK4, IPPK, TCF4, ACADS, TMEM253, TMEM221, RIN3, LRRC19, VARS2, TEX19, BTBD16, WDR24, DUSP28, KCNK15, ART4, CAMTA2, SCML1, POPDC3, TRMT10A, DDIT3, EPHA10, PLCG2,
OSCAR, CBX2, KCTD21, TRANK1, GTPBP4, ZNF155, OTOGL, ABCD1, CHD9NB, EXOC6, CSNK2A2, CBY3, FBXO38, FLVCR1, SMAGP, RPGR, PLEKHM1, TRPV4, PRAF2, TMED7, MANEAL, PARP11, GPCPD1, FBXO42, CCN1,
MYB, TRIP12, PHAX, NPTX2, CRB2, NUDT17, SLC16A3, PHKG2, FAM229A, TOGARAM2, TAFA1, MYCT1, MGAT3, CD101, SP100, CP, EVA1A, LDHAL6A, PCDHA4, ZNF597, SLC2A2, ZNF284, PRSS50, CSDC2, VWA5B1,
CATSPERQ
